GPBAR1
Homo sapiens, Harmonizome dataset LINCS L1000 CMAP CRISPR Knockout Consensus Signatures

G protein-coupled bile acid receptor 1 (NCBI Entrez Gene Database, 151306)

Link: https://ncbi.nlm.nih.gov/gene/151306
Set type: gene perturbation
Association: gene-gene associations by differential expression of gene A following perturbation of gene B
Measurement: gene expression by L1000 assay

Increased expression (249):
HSPB1, DNAJA3, IFI27, ECM1, NUDT9, FGF13, LGALS3BP, SLC1A1, EIF5A, ALCAM, ID3, XPO7, S100P, TCTA, HOPX, TSPAN13, HSPA1A, MT1G, KRT7, NPY1R, FGG, CXCL12, IFI6, MYO1C, NEBL,
IFIT3, CRYAB, MBOAT2, CX3CL1, CDKN1A, FCN3, PIGP, TIMM17B, IFI44, MGLL, LAMP3, CRABP1, ISG15, LUM, PLK1, SCEL, APOLD1, STOM, BIRC3, RFTN1, MALL, TNNC1, KRT23, C9, PDE8B,
ERG, AKR1B10, CLIC3, CXCL10, SLPI, MT1H, SCNN1A, RHCG, CYTL1, CALML5, ZNF185, SEC14L1, SPARC, RND3, IFIH1, PSMB8, CD93, ID1, HSPB8, MT2A, KLK5, MRPS16, HSPA6, LDB2, AQP3,
CRYBG1, ACTA1, UGT2B28, ORMDL2, IFI44L, AQP1, S100A7, QPRT, MT1HL1, OASL, TRIM14, STK10, TNFRSF10B, CLCA2, CDH5, FXYD3, LMO3, KRT15, KRT14, HSPH1, GARRE1, TFPI, GPRC5A, RAPGEF2, MT1X,
C7, IL32, PDE4B, LMO2, CRP, BCAP31, OAS1, CRCT1, MX1, ZBED2, TRIM22, KYNU, SLC6A14, ARNT2, MBD2, VEGFA, FGB, PSMB9, H2AC6, CYRIA, FXYD5, SP110, PITPNB, MYBPC1, CP,
ITSN2, BGN, C1QA, EPCAM, CEACAM6, MPZL2, MTUS1, GSTP1, CDH1, PRIM1, DEPP1, VWF, ADGRG2, S100A14, PXDN, LPIN1, EGFL6, KLHL41, PLVAP, SCUBE2, POLDIP2, MRPL18, EFNA1, IGF1, UXT,
IFIT1, H2BC5, MAGEA3, CYP4B1, FN1, REEP5, CLIC5, HYAL1, HERC5, ISG20, SPR, SYNPO, PSCA, ITIH3, CCL5, TAP1, CARHSP1, INHBE, IMPDH2, FABP4, KMO, TACSTD2, CFI, TCIM, C1QB,
CAV1, PBX3, SPINK2, DYSF, KLK10, NEDD9, HSD17B2, ICAM2, ALOX5, RSAD2, MSMO1, GATD3, PALMD, SELE, MAGEA4, NEAT1, MRPS31, PFKFB3, NDUFAF3, EHHADH, ADIRF, IFITM1, CHST15, MME, PTTG1IP,
MYL1, HMOX2, CYB5A, PDLIM5, FCGR3B, CEACAM1, ATOX1, IFIT2, KRT18, MT1F, NDUFA8, NDUFB11, CSTB, GJA1, CXCL2, NFIB, CCN2, IFIT5, LY6E, POU4F1, ERP44, LIMS1, CAV2, TRIM16, CPE,
KRT8, ATP5PF, HMMR, CPT1A, KLF2, HTRA2, P4HA2, ATP6V0E1, S100A8, PIN4, GPKOW, CRIP2, NT5E, CHP1, CLIC2, ZNF750, CYP2C18, RAB13, GUCY1A1, F9, IL15, OSBPL9, MAP3K7CL, HYAL2

Decreased expression (249):
ADO, TIMM22, COL4A5, HOXC6, SERPINF1, CTSZ, REG1A, NAV3, LYN, TOB1, CST3, ADORA2B, TXLNA, SPRY2, LGALS1, REG3A, PTP4A2, TPSAB1, CNTN1, ENC1, DEGS1, BRD2, NBPF10, TCN1, RNPS1,
RAMP1, FGL2, LGR5, MXRA5, LGALS2, METRN, ZBTB18, PMP22, NTS, CD2, AXL, DDAH1, DACH1, LPAR1, PDHX, GLUL, MUC4, AOC1, AGAP1, CCR2, SPA17, SFRP4, BMP4, PRKAR2B, ARID1A,
GSDME, IRX5, HOXC10, HLA-DQA1, THAP12, TFF3, ARMC8, HIP1, PGC, CORO2B, FBN2, ST18, SGMS1, MMP12, EMP3, CGRRF1, CSRP3, GPR183, OLFM4, EFHC2, KCND3, CLEC10A, MS4A6A, PCNX4, TMEM158,
RALGDS, DDX39A, AZI2, EML3, CRY1, MAP2K6, KRT19, PKM, CDK6, CARMIL1, CD1E, PIR, CNPY3, FST, DPYSL2, SCP2, SLC25A24, SDC2, SPON1, GSTM3, PAX6, TMEM231, FBXO3, ELOVL5, ALDH1A2,
FAIM, REG1B, TRIB2, ATP2B1, KLC2, RBM3, GNA11, NISCH, NSMF, CD48, EIF4G1, FIS1, BTBD3, FGFR3, S100A4, PHACTR2, ZNF266, AKR1B1, CD4, OGFRL1, EFHD2, HPGDS, MICAL2, NAA40, APOD,
C3orf52, CD1C, ARFGAP3, CPSF4, MSRA, ATP6V0E2, ZDHHC17, SPATA20, TUBB2A, NME5, SNRPA1, RTN3, JUND, NQO2, ZNF331, AMIGO2, FCGBP, TBC1D12, DGKZ, IPO5, NEK4, CLGN, CRTC3, HERPUD1, FAM171A1,
SSBP3, CEP70, HSF2, ELN, ITPR1, IL17RB, NIPSNAP2, CD1B, CDKN2A, EVI5, ANPEP, MBTPS1, MCOLN1, NFIC, ARID4A, BNIP3, ZNF423, INSM1, OLFM1, DIXDC1, RECQL, ASRGL1, HOXC4, DBF4, IRF4,
CHST2, GFAP, ADGRL3, YBX3, PLAT, P2RX4, PER2, ERBB4, RPRD2, ASNS, SLC38A6, BBS4, ASCL1, ITGAE, GCA, KCTD14, SLC7A5, CCR1, PPP3CB, LIMA1, GFOD3P, NACC2, EIF1AX, CACNB2, LEFTY1,
MBL2, SERPINI1, SPINK1, SDHAF3, VAV3, MGAT2, RCAN2, STAT5B, CXCL8, HS3ST1, SREK1, PNMA1, HOXA11, CCR5, TVP23B, HMGB2, TGFBR3, CA14, DUSP2, PDGFRA, F2R, TFAM, SNAP25, CLCN4, CDKN2C,
TSPOAP1, CALML4, INPP5A, ZDHHC11, ARHGAP22, ECI2, RNF19B, CCKBR, SNRNP40, FCGRT, PHYH, SNCAIP, SNRNP70, FEM1B, PLEKHF2, PRDX2, SLC1A3, ADAM9, NELL1, CALD1, RORA, BTG2, TOB2, HDAC4
